Ligase Huwe1 Commitment High-Throughput GSE85723 1
Mus musculus, Enrichr library RNAseq Automatic GEO Signatures Mouse

Study: GSE85723
Set type: genes differentially expressed between conditions of a GEO RNA-seq study

Up-regulated or higher (250):
Clec4d, Cdca2, Kif20a, Inka2, Col28a1, Tacc3, Cit, Rag1, Tjp1, Gsn, Or6p1, Wdr90, Fyb1, Mthfd2, Pls1, Rrm2, Mt1, Slc34a1, Bcor, Nrm, Hnrnpa1, Synpo2, 4930579G24Rik, Ncaph, Neil3,
Erdr1x, Thbd, Stat1, Tox, Tk1, Rrm1, Tbl1xr1, Slco2a1, Trpv3, Irag2, Msl1, Chl1, Kntc1, Sipa1l1, Gm11688, Stom, Ccr1, G6pc3, Ncapg, Dglucy, E2f8, Lgals1, Wdr62, Galnt6, Pold1,
Stap1, Acap1, Ccl2, Hmgb3, Siglecf, Plk3, Gpsm2, Kmt5a, Ccnf, Brip1, Kpna2, Abhd2, Dhx40, Prc1, Uap1, Bin1, Smc2, Gimap7, BC055324, Akr1c12, Atad5, Shcbp1, H2-K1, Brd3, Sass6,
Wdhd1, Tnfaip8l2, Rgl2, Bcorl1, Rfc2, Pclaf, Aldh1a1, Hhex, Fubp1, Itgb2, Psat1, Dnah12, Gm6548, Fbxo48, H2-Q6, Sell, Kif11, Foxn3, Tubb3, Sf3b3, Gatad1, Exo1, Arhgap30, Polq, Brd1,
H60b, Gm16042, Zmat3, Tpx2, Tspoap1, Mcm10, Plac8, Nfic, Topbp1, Fen1, Ezh2, Macroh2a2, Hdgfl2, Zbed4, Pdlim7, Nsl1, Fut8, Atp1b2, Xrcc2, Tuba8, Deptor, Lars1, Macroh2a1, Dsp, Arhgef39,
Ptbp3, Cbx5, Ckap2l, Recql, Top2a, Nsd2, Tdrp, Gtse1, Kpna1, Cnr2, Nacc1, Cd69, Brca1, Fer, Haus5, Skp2, Bub1b, Baz1a, Exoc4, Rapsn, Knl1, Trp53inp1, Lmna, Nusap1, Gclm,
Scin, Eda2r, Spag5, Kif4, Tle3, Chaf1a, Cdk6, Chek1, Or10x1, Slc22a3, Psmd4, Serpini1, Mad2l1, Gatad2b, St8sia6, Slc43a3, Cdkn1a, Spp1, Nfyb, Mcm5, Cpt1c, Rad51ap1, Brd2, Ackr1, Pmf1,
Mki67, St14, Zwilch, BC023105, Apobr, Cpsf2, BC030867, Parm1, Nuf2, Aspa, Dlgap5, Ptprs, Spc24, Lgals9, Cep170b, Cdca8, Cep55, Racgap1, Gm6305, Rgs12, Paqr9, Ccne2, Ttk, Yars1, Tgfb1,
Kif22, Cdca5, Erich1, Mlkl, Or10x4, Cpa3, Fcer1a, Sack1b, Troap, Gm44571, Ccdc22, Fn1, Klf8, Ptpn7, Trpm2, Fcgr2b, Stat5b, Esco2, Ulbp1, Pkn2, Nfia, Gramd1a, Glcci1, Flrt2, Iqcg,
Rad54l, Lat2, Eme1, Odf2, H2-Q7, Zdhhc2, Tax1bp1, Siglecg, Fam111a, Vpreb1b, Mis18bp1, Mcm7, Zbtb16, 2610318N02Rik, Aars1, Cfp, Ect2, Mid1, Psrc1, Pbk, Dgcr8, Kif20b, Ncapg2, Plekhg3, Gm9522

Down-regulated or lower (250):
Fcnb, Maged1, Clu, Sema4g, Pdzk1, Ifitm1, Tns2, Ly6c2, Gbp9, Tnni2, Clip3, Alox5ap, Maged2, Evc, Gulo, Mgst1, Eno2, Tbc1d9, Gpx8, Art4, Mroh7, Mpzl1, Slc16a2, Dpp4, Hif3a,
Sqor, Gjb3, Mgst3, Myo7a, Dusp18, Sfrp1, Itm2a, Prdm16, Gprasp1, Gpr160, Slc30a4, Bex1, Gbp3, C130050O18Rik, Syngr1, Prxl2a, Tlr7, Rab36, Cpm, Grb10, Gm973, Mpo, RP23-328F3.4, Mcoln2, Mboat2,
Lonrf2, Zfp184, Slc52a3, Selenom, Itga9, Tnfsf8, Ak4, Gm10384, Rnf32, Bex2, Snrpn, Arrdc3, Mettl1, Zfp354a, Dync2li1, Slc22a21, Pcp4l1, Pnck, Efcc1, Sox8, Specc1, Kalrn, Spats2l, Gda, Afap1l1,
Pgap1, Serpinb9, Lsp1, Cfap57, Art3, Or51ai2, Dmxl2, Tns1, Zfp612, Csf3r, Tinagl1, Pygm, Npas3, Arhgap29, Oasl2, Ccr3, Gli2, Epb41l1, Cnksr1, Slc19a3, Pde9a, Runx1t1, Anpep, Gprc5a, Met,
Acp5, Ndrg2, Igf1, Slc16a12, Mmp28, Snn, Zan, Hcn3, Gstm1, Timp2, Mmrn1, Pde10a, Ppic, Pkia, Basp1, Ifit3, Ocln, Slc5a9, Mpl, Tspan12, Maoa, Il27ra, Sorl1, Abcg3, Bmp1,
Mertk, Fam110c, Bmyc, Apob, Vipr2, Hid1, Pmepa1, Lzts1, Ecscr, Efna1, Slc43a2, Tst, Rps6ka6, Sult1a1, Chad, Mfap2, Sspo, Gm14429, Ptges, Tspan6, Lancl3, Cftr, Rhobtb3, Gbp8, Jam3,
Prom2, Vdr, Eps8, Tmem100, Tff2, Lrrc9, Rai2, Susd3, Zfp36, Smim24, Insrr, Akr1c19, Rin2, Syde1, Dkkl1, Sfrp2, Tmem154, Pde8a, P2ry10, Ldlrad3, Shtn1, Ipo4, Gm7831, Procr, Pde1c,
Irf6, Camk2a, Cyp26b1, Mmp15, Efnb2, Ctsl, Ctsf, Gprasp2, Hspb8, Nrep, Ccm2l, Smtnl1, Myo5c, Panx2, Chil5, Krabd3, Ndn, Gpr45, Map1b, Zbtb10, Cd63, Mmp2, Eepd1, Ccdc60, Mcoln3,
Top1mt, Tead2, Ehd3, Rtkn, Epb41l5, Suox, P3h4, Smad6, Rnase4, Fkbp11, Bgn, Serpinf1, Entpd1, Obscn, Ptpn14, Pcdhb17, 1700003E16Rik, Erp27, Gpr171, Vwf, Kctd15, Chrnb1, Tmem150a, Agpat4, Ano7,
Plpp5, Rab3il1, Bag2, Tanc2, Zfp251, Fos, Cnrip1, Ctss, Zfp37, Plekhg1, Igsf10, Ahnak, Igdcc4, Pdgfc, Gimap3, Fgfr1, Rorc, Ctsh, Coro2b, Fgd5, Klk8, Sgsm1, Adam11, Ephb4, AI854703
